# ERBB2_knockdown_237_GSE8373

Organism: Homo sapiens
Source: Enrichr library Kinase Perturbations from GEO
Set type: genes differentially expressed after knockdown, knockout, mutation or overexpression of the named gene
Resource: http://www.ncbi.nlm.nih.gov/geo/

Up-regulated or higher (300):
ABCD3, ABTB2, ACSS1, ADCY5, ADGRL4, ADK, AHI1, AHNAK2, AKAP8L, ALAS1, ALG8, ALLC, AMD1, ANAPC4, ANKIB1, ANKRD13D, AP3D1, APLP2, APP, ARAF, ARHGDIA, ARHGEF6, ARID3B, ARK2N, ARL10,
ARMC1, ARPC2, ARRDC5, ASAH1, ASPN, ATN1, ATP5PF, ATP8B3, BACH2, BCAM, BCL2L11, BRD8, C11orf65, C19orf12, C1orf159, C1orf216, C3, CAPN10, CASR, CBX2, CCDC124, CCDC43, CD19, CD40, CDC42BPG,
CETN2, CGGBP1, CHLSN, CILP, CKS2, CLCN5, CLN3, CLPP, COL27A1, COMMD10, COMMD3-BMI1, CRAT, CRYBG2, CSF2RB, CTNNA1, CTSH, CTTNBP2NL, CXXC1, CYP17A1, CYP27A1, DCLK2, DDX25, DDX3X, DECR1, DENND3,
DEPDC5, DGCR8, DLG3, DNAAF11, DNAI7, DRC9, ECPAS, EIF2B5, EIF3B, EPHB1, ERCC2, ESRRB, ETFB, EVC, EXOC6, EXOSC2, EXT2, FBXO39, FBXO7, FBXW8, FGF12, FZD4, GABARAPL1, GABRA1, GALNS,
GARNL3, GGN, GINS3, GLG1, GLTP, GNG13, GPAA1, GPATCH2, GPR21, GRIN2C, H2BC17, H3C8, HACE1, HMGN1, HNRNPA2B1, HNRNPC, HOXD4, HPCA, HS3ST3B1, HSD17B2, HSD3B1, HSPA5, INPP5B, ITFG1, ITGA7,
JAG2, KCNF1, KCNIP2, KHDC4, KIAA0319L, KLC2, KLF13, KLF4, KLHL28, LACTB, LAD1, LAMB2, LAPTM5, LETM2, LIPH, LRRC1, LRRK1, MAGIX, MAP4K4, MAPK8IP1, MAST2, MBNL1, MBOAT2, MBTD1, MDGA2,
MED31, MED9, MEP1A, MMAB, MPND, MRPL53, MSH2, MSR1, MSRB3, MTHFSD, MTPN, MXRA8, MYH4, MYL3, MYOC, NAA80, NALF2, NANS, NBR1, NFE2L2, NFKB2, NFKBIZ, NID2, NMD3, NOL3,
NOTUM, NPAS1, NR1H2, NR3C1, NRXN1, NRXN2, NUCB1, NUDT4, NXPH3, OCIAD1, ODF1, OTUD3, PAFAH2, PARD6A, PAX6, PCSK1N, PCYT1B, PDZRN3, PGLS, PI4K2A, PIGC, PIK3C2A, PILRB, PIN1, PKD1L3,
PKD2L1, PLEKHA4, POLA2, POLQ, POP7, PPP1CB, PPP1R9A, PRKAR2A, PRKRA, PRPS1L1, PRSS16, PWP1, QPCTL, QTMAN, RASGEF1B, RBKS, RBM10, REXO4, RGN, RHBDD1, RIMS3, RND2, RNF144A, RNPC3, ROBO4,
ROCK1, RPAP3, RPL13, RPS11, RUVBL1, SCN1B, SCNM1, SDC3, SDHA, SEC23IP, SELENOK, SELENOV, SEMA3G, SEPTIN12, SFT2D3, SGTB, SH3GLB2, SLAMF9, SLC18A2, SLC35D2, SLC35F5, SLC39A3, SLC7A1, SLC9A1, SMTNL1,
SPG7, SPHK2, SRP68, STARD6, STK10, STK39, STT3A, STUM, TAF4, TAFAZZIN, TAGLN3, TCEA3, TCHP, TCL1A, TDRD3, THG1L, TIGAR, TMEM123, TMEM128, TMEM270, TNFRSF11A, TNFSF12, TRAFD1, TROAP, TSGA10,
TSPAN3, TUBB, TUBB2B, TYRO3, TYW2, UBAP2, UBE2R2, UBQLN3, USP38, UTS2R, VAV1, VPS4B, VRK1, WAPL, WEE1, XPA, ZBTB32, ZBTB7B, ZER1, ZFR, ZNF524, ZNF593, ZNF644, ZNF706, ZSCAN12

Down-regulated or lower (300):
NDUFC1, COL25A1, CXADR, MRPL30, PLVAP, SYNGR2, PIK3R2, IRF8, SNRK, SAE1, GTF2F2, LCN8, SIRT4, PHYHIPL, CARD10, RASL10A, FGF14, NDUFA8, CPXM1, MYOM2, MARK1, DUSP8, PAPOLG, DHX34, TMCO6,
CCK, LIG1, CNMD, GABRB1, LPO, DEGS2, CDKL3, SPINDOC, CSPG5, SMARCC2, SETD4, FOXRED1, SLC1A4, ARNT2, SAMHD1, TNK2, MTRF1L, SMAD6, VDR, SLC27A5, RLIG1, MFAP4, COL5A3, MCPH1, DSG1,
PDE4A, SUSD6, KIAA0753, SLC35B3, KLHL6, NCOA1, LOC102723903, SPPL3, ADAM11, CRYBB2, CYP4F3, TPPP, C12orf57, ETV4, DNAJC16, HAAO, FGL2, DLK1, ISCU, ADPRS, RASEF, CLDN6, GPX5, IKZF3, NKX2-6,
RTN1, CSRP3, PPM1J, UBE2C, TRIM24, ANKH, HDAC5, PTGER4, ANAPC7, IFT140, TIMM8A, SHQ1, EXOC7, KCNAB1, NFAT5, GTPBP4, RHBG, ASB1, ROCK2, GIMAP4, NASP, CZIB, RIOK1, GPD2, STRBP,
EPS8L3, CPLX3, NUF2, RWDD4, NFIC, GSTM1, ANKS6, FEZF2, RELL1, DDOST, HTR7, METRNL, SLC45A3, ZNF277, YWHAG, VPS35L, CLCN3, GCH1, SPSB1, PCSK7, SLC22A2, MVP, MED22, TNFSF11, SQOR,
LOC81691, AMIGO3, PLSCR3, UMOD, CAPZB, RPS14, TMED4, CDC37L1, COL11A1, COX6A1, KNDC1, DUSP14, NUDT18, PIWIL2, IER5L, CMTM2, SEC61A1, ADHFE1, HOXD9, TBL2, FOXK2, ADGRE5, SLC12A4, SPINK5, THRAP3,
TRIM62, PLCG1, GADD45A, GAPVD1, TWIST1, ICMT, HOXA7, PSMC6, SH2D6, ADAMTSL2, TOLLIP, OCIAD2, UBE2D1, ATP13A2, TINF2, CD109, KMT5C, GPX6, SNTG1, PHACTR1, HTR3A, ATP6V1G2, NR5A1, NECTIN4, GGPS1,
MYOZ3, EXOSC8, ADGRA3, TNF, GATAD2B, PTS, YES1, PPP1R3C, MARCHF2, DNALI1, LPP, CLIC1, SMARCC1, RCE1, FEN1, WDR7, CCT7, GPR146, BCL2L1, HCK, DCAKD, GRAP, PFN3, BEX3, TMED1,
EMID1, IMMT, SSX2IP, DPP8, SEMA3C, GPAM, NCAPH2, FABP4, SS18, CTBP1, TNFRSF21, CTSD, MYOM1, IL18R1, MSRB2, FXYD5, MEIG1, SLC6A6, SUSD4, CCDC9B, ATP5F1D, RANBP3, SLC35A1, UBE3C, FRMD4A,
DYRK1B, TTC23, ZNF592, BRWD1, SPZ1, FBXO45, PPP1R14B, TUBB3, MBP, MXD4, TXNDC12, HDHD2, BNIP3, CCM2, COL4A1, MAPKAPK2, ZMAT5, PIGS, DHDDS, OMA1, UBE2F, ALDH1L1, DNAJB8, SENP3, SLC25A46,
B4GALT6, CD8A, EPC1, CLNS1A, SEPTIN4, UXT, EBF3, SPACA9, GAS2, KMT5B, RGS14, FAAP100, LONP1, TCEAL5, ACP3, STX8, ZNF496, NSUN6, CLIP3, LMLN, GLS, SMAD3, GK2, MARVELD2, ZNF436,
CPA2, CCT2, ANKRD42, MBD3L1, SUCLG2, SLC11A2, AGPAT1, PSPC1, LRP2, DUSP13B, MAPK14, BIN3, SLC71A1, PGAM2, ASB7, C12orf56, MRAP, THOC7, XTBD1, SNCA, RPUSD2, SLC39A14, MOAP1, LOC728637, KDELR3

Study: GSE8373
